# BRD-A13946108_sulindac_HCC515_6.0_h_10.0_um

Organism: Homo sapiens
Source: Harmonizome dataset LINCS L1000 CMAP Signatures of Differentially Expressed Genes for Small Molecules
Set type: small molecule perturbation
Association: gene-small molecule associations by differential expression of gene following small molecule perturbation
Measurement: gene expression by L1000 assay

Increased expression (61):
- FABP7 (fatty acid binding protein 7)
- LTF (lactotransferrin)
- PTX3 (pentraxin 3)
- SERPINE2 (serpin family E member 2)
- TENT5A (terminal nucleotidyltransferase 5A)
- PITRM1 (pitrilysin metallopeptidase 1)
- 1060P11.3
- MARCKSL1 (MARCKS like 1)
- ACTA2 (actin alpha 2, smooth muscle)
- RPS4Y1 (ribosomal protein S4 Y-linked 1)
- AGR2 (anterior gradient 2, protein disulphide isomerase family member)
- IFITM1 (interferon induced transmembrane protein 1)
- CYP1B1 (cytochrome P450 family 1 subfamily B member 1)
- SPP1 (secreted phosphoprotein 1)
- MAP1B (microtubule associated protein 1B)
- EIF5A (eukaryotic translation initiation factor 5A)
- C1R (complement C1r)
- KLF5 (KLF transcription factor 5)
- CD59 (CD59 molecule (CD59 blood group))
- PAK1 (p21 (RAC1) activated kinase 1)
- SLPI (secretory leukocyte peptidase inhibitor)
- ACTN1 (actinin alpha 1)
- LTBP3 (latent transforming growth factor beta binding protein 3)
- CASP2 (caspase 2)
- NAMPT (nicotinamide phosphoribosyltransferase)
- S100A7 (S100 calcium binding protein A7)
- DSP (desmoplakin)
- JMJD6 (jumonji domain containing 6, arginine demethylase and lysine hydroxylase)
- CHPT1 (choline phosphotransferase 1)
- KDM5D (lysine demethylase 5D)
- MAGEA6 (MAGE family member A6)
- GPM6B (glycoprotein M6B)
- ZBTB18 (zinc finger and BTB domain containing 18)
- TBC1D4 (TBC1 domain family member 4)
- FKBP11 (FKBP prolyl isomerase 11)
- PI3 (peptidase inhibitor 3)
- IFITM2 (interferon induced transmembrane protein 2)
- CXCL8 (C-X-C motif chemokine ligand 8)
- COMP (cartilage oligomeric matrix protein)
- MBOAT7 (membrane bound acylglycerophosphatidylinositol O-acyltransferase MBOAT7)
- MRPS30 (mitochondrial ribosomal protein S30)
- COQ8A (coenzyme Q8A)
- TCN1 (transcobalamin 1)
- C1S (complement C1s)
- EIF1AY (eukaryotic translation initiation factor 1A Y-linked)
- G0S2 (G0/G1 switch 2)
- CRISPLD2 (cysteine rich secretory protein LCCL domain containing 2)
- TSPAN13 (tetraspanin 13)
- FOLR1 (folate receptor alpha)
- DCN (decorin)
- STAT5B (signal transducer and activator of transcription 5B)
- DDX3Y (DEAD-box helicase 3 Y-linked)
- RARRES1 (retinoic acid receptor responder 1)
- BAG2 (BAG cochaperone 2)
- MRPS16 (mitochondrial ribosomal protein S16)
- MAGEA12 (MAGE family member A12)
- MAGEA3 (MAGE family member A3)
- SGCB (sarcoglycan beta)
- NRIP1 (nuclear receptor interacting protein 1)
- FOXA2 (forkhead box A2)
- SOCS2 (suppressor of cytokine signaling 2)

Decreased expression (102):
RPS6KA2 BMP2 SLC24A3 EDN1 PMM2 PTPRC ANXA4 SAP30 LCN2 NID1 VNN1 LYZ CCNA1 CAV2 RTN1 SDC2 ALOX15B ARMCX1 SLC27A3 UBE2L6 CDH13 KLK5 XIST CEP15 GNA15
SWAP70 FGFR2 GNG11 HYOU1 TNFRSF21 ARNT2 APOB SPINK2 C14orf132 SLC6A14 TRIM2 FSD1 TPST2 TBC1D9 TLE4 KCTD12 HDAC9 CDC50B FILIP1L IGFBP7 FOS SST ADGRL2 IFI16 ICAM2
LST1 SCN3A PLAC8 SH3BGRL SSBP2 PEG10 TSPAN7 CASP10 WNT5A ARHGDIB NLRP2 CBS PECAM1 EPAS1 DEFB1 DPYSL3 ARG2 ANPEP IKZF1 DUOX2 ISOC1 BLNK SLC5A3 MAOB KCNMA1
SAMSN1 CD24 ACKR3 CD55 TCF4 LSM5 MN1 RGS5 FZD6 SGK1 APBB2 PELI1 ATP11B ADAMDEC1 PLCB1 ARHGAP29 RGS1 TMSB15A HHEX ZNF395 PRR15L CPE FUT1 SERPINA1 SRGN
MTSS1 PPP1R3C
